Organism: Mus musculus (genes given as human orthologs)
Source: ChEA3 benchmark signatures
Content: genes that go down after a single transcription factor is knocked out, knocked down or overexpressed (GEO study)

Genes (309):
PPIB, SERBP1, UBE2C, ATP5F1E, TIMM23, ELOB, EIF3C, TUBA1B, NIP7, CCNB1, ZFP42, HNRNPA3, NHP2, SEPHS2, UQCR11, CYC1, KDM3A, CDH1, RPL8, HINT1, LRWD1, SNRPB, SUB1, MBD3, SLC2A1,
BTAF1, CKS1B, YBX3, POU3F1, TRIM28, EIF3G, TWF2, MRPS12, KLHL13, KLF9, ZBTB8A, CDK8, RPS14, RPA1, MT1A, SNRPD2, MLF2, PPA1, RPL22, POLR2L, RPL34, IFRD1, HSP90AA1, SLC3A2, WDR74,
LYAR, KLHDC3, RPL27A, PFN1, SKP1, TOMM6, DDIT4, SRM, SLIRP, GNG3, SF3B5, RPS12, PHGDH, TAF9, VDAC1, FAM3C, RBMXL1, SAP30, HSPA5, RAD17, GPX4, SLC7A3, MRPL40, SYCE2, SLC16A1,
SOX2, MDH2, AKAP12, TMSB10, ACTG1, SOD1, DPY30, RPL38, BPTF, CFL1, SET, LSM4, MKI67, PGAM1, PSMB3, PDCD5, RPL32, SPP1, DUSP1, TDH, QDPR, TIPIN, HSPE1, IFITM2, RPS28,
IFITM3, JARID2, PDAP1, MED28, CLPP, TMA7, MT2A, BEX1, GLDC, DPPA2, SLC2A3, RPS27A, LSM5, RPN1, AIRE, VTI1B, PABPN1, MALAT1, TPI1, PHF10, LAMTOR1, PTCH1, PTMA, UBA52, RFWD3,
NUP37, BUD31, SWI5, TUBA4A, RPL35A, DAZAP2, PABPC1, GSTT2, WDR3, RRP15, UTF1, FASTKD5, ADH5, HSPA8, SAMM50, EIF1, MARS1, RPSA, CS, PTGES3, PNP, GLUD1, KLF2, RPS10, L1TD1,
U2AF1, ATP5PF, GET3, LMNB1, MRPS24, PSMB10, DHX16, UBA2, TCF7L1, NUP88, IER3, ABCC4, RPL36AL, MCM5, ANP32B, NDUFA2, MCL1, PFDN4, BANF1, EIF2S1, DEK, NAF1, NDUFV3, EMG1, PRDX1,
TCFL5, RPL9, ATP5F1C, TOMM5, PRELID1, RANBP1, CBR3, RPL13A, CHCHD4, RPL39L, CDT1, CLDN7, RAB9A, YWHAB, CHCHD2, RPS4XP3, NID2, SNHG8, OOEP, FUS, TRIM59, ERAS, MAD2L1, GAPDH, XPO1,
PAM16, CDCA5, PRMT1, RPL7A, YBX1, RPLP2, POLR2I, RPL24, CCT5, MRPL22, GAR1, CTNNB1, ALDOA, MRPL12, RAB25, SNRPA1, COX5B, UPP1, GAB1, BLVRB, DIS3, RPL36, RPL13, ESRP1, RPLP1,
HSPB1, GLO1, ACAT2, USP28, RPS8, HNRNPD, NR0B1, MRPL20, DNMT3B, UBE2S, PMM1, PHB1, RPL18A, MKRN1, PFDN6, CHCHD10, PPRC1, C1QBP, JADE1, SF3A2, MIF, ATF1, GNL2, HNRNPC, DCTPP1,
RPL35, NOP56, RPL28, SRRM2, PFKP, TKT, APOE, RPL26, SNHG1, CCNE1, RPS15, CKS2, GSTP1, DPPA4, PARK7, CD9, PCNA, AKR1A1, RPL17, COX6A1, PGD, CSTB, TIMM13, SKIL, BNIP3,
TMEM165, NME2, PSAT1, GSTA4, VPS35, DROSHA, TRIM25, CHMP4B, PIGQ, TEX30, UBC, BAX, SNORD47, DAZAP1, TDRD12, FABP3, EMB, LDHB, RPL18, HNRNPU, FNTA, NDUFS7, MORC1, SREBF1, SNRPD3,
ATAD3A, TEX10, BCCIP, PSMD14, EIF4EBP1, ARPC3, CSRP2, G3BP2, KRT18

Experiment: NEUROG3 OE MOUSE GSE3653 CREEDSID GENE 2585 DOWN
